Organism: Homo sapiens
Source: Harmonizome dataset LINCS L1000 CMAP Signatures of Differentially Expressed Genes for Small Molecules
Set type: small molecule perturbation
Association: gene-small molecule associations by differential expression of gene following small molecule perturbation
Measurement: gene expression by L1000 assay

Increased expression (33):
- SCNN1A (sodium channel epithelial 1 subunit alpha)
- BPTF (bromodomain PHD finger transcription factor)
- A2M (alpha-2-macroglobulin)
- PRPF40A (pre-mRNA processing factor 40A)
- PEG10 (paternally expressed 10)
- GPC3 (glypican 3)
- SELENOP (selenoprotein P)
- GLG1 (golgi glycoprotein 1)
- ADH1B (alcohol dehydrogenase 1B (class I), beta polypeptide)
- AKR1C1 (aldo-keto reductase family 1 member C1)
- CHI3L1 (chitinase 3 like 1)
- FOLR1 (folate receptor alpha)
- CRABP2 (cellular retinoic acid binding protein 2)
- OLFM4 (olfactomedin 4)
- PRKCI (protein kinase C iota)
- MOK (MOK protein kinase)
- PIEZO2 (piezo type mechanosensitive ion channel component 2)
- COL4A5 (collagen type IV alpha 5 chain)
- FBLN1 (fibulin 1)
- ASPN (asporin)
- SERPINA1 (serpin family A member 1)
- TM4SF1 (transmembrane 4 L six family member 1)
- HLA-DQA1 (major histocompatibility complex, class II, DQ alpha 1)
- PAPSS1 (3'-phosphoadenosine 5'-phosphosulfate synthase 1)
- CADM1 (cell adhesion molecule 1)
- IDO1 (indoleamine 2,3-dioxygenase 1)
- AKR1C2 (aldo-keto reductase family 1 member C2)
- CFB (complement factor B)
- PGC (progastricsin)
- AKR1C3 (aldo-keto reductase family 1 member C3)
- SELENBP1 (selenium binding protein 1)
- PRSS2 (serine protease 2)
- TUBB6 (tubulin beta 6 class V)

Decreased expression (30):
RNASET2 NUP50 GLUL MAP3K5 SPRR3 GADD45B PDGFA PROM1 CRIP1 TCN1 ETV1 MUC4 KRT13 CCNF SGK1 HS3ST1 MUC5AC HBB STAR ATF5 S100A8 SERPINB2 IER3 HMOX1 1060P11.3
JUN FCGBP CXCL8 MAT2A GALC

Gene list: BRD-K13390322_AT-7519_HS578T_3_h_0.04_um
